Organism: Homo sapiens
Source: Enrichr library LINCS L1000 Chem Pert
Set type: genes differentially expressed after treatment with a drug or compound
Resource: https://clue.io/

Up-regulated or higher (39):
INVS, ZNF787, ZNHIT6, ITCH, NQO2, TADA3, ITGB3, IFT122, ZNHIT3, AKR1C3, KHSRP, ATP2B2, ZXDC, CRB1, CCNC, CCND2, KAZALD1, DNAI2, CCHCR1, ASXL2, IL17RC, PPP1R7, ATP5F1E, FGF14, ZNF783,
AURKA, PLXNA1, IDUA, AAK1, CAPZA2, CREB3L1, TRPM3, ATG9A, KCND3, CDC40, ZNF79, BMAL1, PLEKHH3, MAPKBP1

Down-regulated or lower (18):
ALDOB ASB8 ATXN10 BBIP1 BEX4 C11orf71 CBFA2T2 DDR2 DECR1 FBXO21 GAPVD1 GULP1 GYG2 MRM1 PRDX3 PRKCI SMC4 ZNF132

Set: CPC017 MCF7 6H-delcorine-10.0
